# SNX3

Organism: Homo sapiens
Source: CM4AI KOLF21J CRISPRi Gene Perturbation Atlas, Harmonizome

Up-regulated genes (191):
ACOT12, ACTL10, ACTR3C, ADAM20, ADH7, ADRB1, AHSG, AKR1B15, ANXA10, ANXA13, ANXA8, ANXA9, APOBEC1, AQP6, ARMH2, ARSH, ASB12, ASDURF, ASPA, ATG7, ATP13A4, ATP2B3, BAK1, BTBD6, BTG4,
C1orf87, C7, C9, CA6, CACNA1A, CAMK2B, CAMKMT, CCNO, CD109, CD14, CD300LF, CD68, CD79A, CDK5R2, CFAP97D2, CFP, CLEC20A, CLK4, CNNM2, CST7, CT55, CTSS, CXCL2, CYB5D1, CYP2W1,
CYP4B1, DCBLD2, DHRS9, DND1, DYDC1, DYNC1LI2, DZIP3, ENTPD3, EREG, ERVV-1, FAM186A, FLI1, GALNTL5, GATA5, GCNT3, GLYATL1B, GLYATL2, GOLGA8N, GOLGA8T, GP2, GP5, GPR21, GTSF1, GUCY2D, GYPB,
H4C14, HIGD1C, ICAM2, IL17B, IL17RB, IL21R, IL25, INHBB, IRF5, ISM1, ITGA8, KCNA1, KCNJ9, KCNU1, KIZ, KLK4, KRT81, LCT, LGALS4, LIM2, LOC107986837, LOC112694756, LOC124903233, LOC124903317, LOC124909439,
LRRC61, LY6G6C, LYZL6, MAGIX, MAP1LC3B, MBD3, MR1, MS4A13, MS4A5, MS4A6A, MSANTD1, MSC, MT3, MTERF2, MYO5C, MYZAP, NAGLU, NDP, NECTIN4, NLRP5, OCSTAMP, OR10A6, OR1R1, OR2A1, OR2L2,
OR51B5, OR51I1, OTOF, PHYHIPL, PLCD4, PODN, POTEM, POU1F1, PRB1, PRODH2, PRR23A, PTGS2, RANBP3L, RANBP9, RGPD3, RHOT2, RS1, S100P, SCGB1A1, SEC14L3, SEPTIN14, SERPINB8, SGCG, SIRPB2, SKOR2,
SLC12A1, SLC30A4, SLC34A2, SLCO1C1, SMARCD2, SPAST, SPINT4, SPMIP10, SPMIP9, SSTR1, STARD6, SYNE3, TBPL2, TBXA2R, TCF7L2, TDO2, TGM2, TIGIT, TIPE3, TLR7, TMEM100, TMOD4, TMPRSS11F, TMTC3, TNFRSF13B,
TNNI1, TRIM31, TTR, UCN2, UNC5C, USP40, USP54, VTN, ZACN, ZAP70, ZAR1, ZBTB1, ZC2HC1B, ZNF221, ZNF541, ZNF653
